Organism: Homo sapiens
Source: Harmonizome dataset Tahoe Therapeutics Tahoe 100M Perturbation Atlas
Set type: drug perturbation
Association: gene-drug perturbation associations by differential expression of gene following drug perturbation
Measurement: gene expression by RNA-seq

Increased expression (100):
AKAP12, ABCA1, TRIO, KCNMA1, ZFP36L1, AKT3, SPARC, BNIP3L, COL8A1, OGA, AUTS2, ATP13A3, SERPINE1, DLG1, DCBLD2, SOX9, LOXL2, SBF2, DST, B2M, NAP1L1, NFE2L1, ZBTB20, PSD3, SOD2,
FNDC3B, TNIP1, DHRSX, AHNAK, SPTBN1, FMNL2, GLS2, FBN1, MT2A, ARL15, MYOF, FRMD5, VIM, CD109, SEPTIN9, WDFY1, AFDN, OPTN, CYLD, NAV2, DENND5A, COPA, MYH9, FRMD4A, MYADM,
RNF24, FNIP1, COL1A2, RNF145, ANKRD36, P4HA1, KIF13A, ABI1, FBXL7, LUC7L3, ZEB1, SERPINE2, GPBP1, HDAC9, RICTOR, WTAP, RAI1, CDH2, HNRNPA2B1, TRIM56, LINGO2, VPS13C, NKTR, NT5C2, NHS,
SETD5, FAM193B, PICALM, YWHAG, KIFAP3, TOP2A, MLLT10, FLNB, MMAB, FBXL2, ZNF292, SLC39A11, YEATS2, TFPI, APP, UBXN4, SLC22A23, LPCAT2, SLC25A37, SLC5A3, SLCO1B3, GPC6, PIAS1, MSI2, SDK1

Decreased expression (100):
- GAPDH (glyceraldehyde-3-phosphate dehydrogenase)
- TMSB10 (thymosin beta 10)
- HSPA5 (heat shock protein family A (Hsp70) member 5)
- IGFBP3 (insulin like growth factor binding protein 3)
- S100A10 (S100 calcium binding protein A10)
- LOC112694756 (uncharaterized LOC112694756)
- MAP1B (microtubule associated protein 1B)
- CCND1 (cyclin D1)
- PODXL (podocalyxin like)
- LOX (lysyl oxidase)
- ANXA2 (annexin A2)
- ABL2 (ABL proto-oncogene 2, non-receptor tyrosine kinase)
- HLA-B (major histocompatibility complex, class I, B)
- NDRG1 (N-myc downstream regulated 1)
- POLR2A (RNA polymerase II subunit A)
- RPL35A (ribosomal protein L35a)
- ARF1 (ARF GTPase 1)
- COL5A1 (collagen type V alpha 1 chain)
- PTPN14 (protein tyrosine phosphatase non-receptor type 14)
- ACTG1 (actin gamma 1)
- PLAT (plasminogen activator, tissue type)
- HLA-C (major histocompatibility complex, class I, C)
- HSP90B1 (heat shock protein 90 beta family member 1)
- RPS6KA2 (ribosomal protein S6 kinase A2)
- VDAC1 (voltage dependent anion channel 1)
- IFIT2 (interferon induced protein with tetratricopeptide repeats 2)
- POTEF (POTE ankyrin domain family member F)
- TPM4 (tropomyosin 4)
- PDIA3 (protein disulfide isomerase family A member 3)
- THBS2 (thrombospondin 2)
- P4HB (prolyl 4-hydroxylase subunit beta)
- RIGI (RNA sensor RIG-I)
- MAP1LC3B (microtubule associated protein 1 light chain 3 beta)
- ZNFX1 (zinc finger NFX1-type containing 1)
- VCL (vinculin)
- EGR1 (early growth response 1)
- PPDPF (pancreatic progenitor cell differentiation and proliferation factor)
- BSG (basigin (Ok blood group))
- IFI16 (interferon gamma inducible protein 16)
- RPLP1 (ribosomal protein lateral stalk subunit P1)
- DKK3 (dickkopf Wnt signaling pathway inhibitor 3)
- RPL28 (ribosomal protein L28)
- IFITM1 (interferon induced transmembrane protein 1)
- ARPC2 (actin related protein 2/3 complex subunit 2)
- FSTL1 (follistatin like 1)
- TIMP2 (TIMP metallopeptidase inhibitor 2)
- ID1 (inhibitor of DNA binding 1)
- TUBB4B (tubulin beta 4B class IVb)
- LIMS1 (LIM zinc finger domain containing 1)
- CD99 (CD99 molecule (Xg blood group))
- IFITM3 (interferon induced transmembrane protein 3)
- RSAD2 (radical S-adenosyl methionine domain containing 2)
- GNAI2 (G protein subunit alpha i2)
- PHLDA1 (pleckstrin homology like domain family A member 1)
- ITGA3 (integrin subunit alpha 3)
- HDLBP (high density lipoprotein binding protein)
- CTSD (cathepsin D)
- FN1 (fibronectin 1)
- P4HA2 (prolyl 4-hydroxylase subunit alpha 2)
- RPL32 (ribosomal protein L32)
- RPS15 (ribosomal protein S15)
- FTL (ferritin light chain)
- HS3ST3A1 (heparan sulfate-glucosamine 3-sulfotransferase 3A1)
- HMGB1 (high mobility group box 1)
- RAB7A (RAB7A, member RAS oncogene family)
- EEF2 (eukaryotic translation elongation factor 2)
- OSMR (oncostatin M receptor)
- RPL34 (ribosomal protein L34)
- MTDH (metadherin)
- CDH13 (cadherin 13)
- RRBP1 (ribosome binding protein 1)
- TAGLN2 (transgelin 2)
- HNRNPH1 (heterogeneous nuclear ribonucleoprotein H1)
- FUS (FUS DNA/RNA binding protein)
- TXNRD1 (thioredoxin reductase 1)
- EIF1 (eukaryotic translation initiation factor 1)
- IFIT3 (interferon induced protein with tetratricopeptide repeats 3)
- RBM39 (RNA binding motif protein 39)
- IL7R (interleukin 7 receptor)
- CD59 (CD59 molecule (CD59 blood group))
- KPNB1 (karyopherin subunit beta 1)
- EFNA5 (ephrin A5)
- EXT1 (exostosin glycosyltransferase 1)
- LOC102724023 (glutamine amidotransferase class 1 domain containing 3B)
- MEIS2 (Meis homeobox 2)
- MT1X (metallothionein 1X)
- RALY (RALY heterogeneous nuclear ribonucleoprotein)
- TUBB (tubulin beta class I)
- MPRIP (myosin phosphatase Rho interacting protein)
- JUN (Jun proto-oncogene, AP-1 transcription factor subunit)
- CCL5 (C-C motif chemokine ligand 5)
- PABPC1 (poly(A) binding protein cytoplasmic 1)
- ADARB1 (adenosine deaminase RNA specific B1)
- NPR2 (natriuretic peptide receptor 2)
- TENM3 (teneurin transmembrane protein 3)
- AGPAT3 (1-acylglycerol-3-phosphate O-acyltransferase 3)
- LTN1 (listerin E3 ubiquitin protein ligase 1)
- TM4SF1 (transmembrane 4 L six family member 1)
- PSMB7 (proteasome 20S subunit beta 7)
- HSPB1 (heat shock protein family B (small) member 1)

Gene list: Pravastatin (sodium)_A-172
Pravastatin (sodium) perturbation in A-172 cell line (Tahoe Therapeutics)
